Set: ST-057710
Species: Homo sapiens
Database: Harmonizome dataset LINCS L1000 CMAP Chemical Perturbation Consensus Signatures
Set type: small molecule perturbation
Association: gene-small molecule associations by differential expression of gene following small molecule perturbation
Measurement: gene expression by L1000 assay

Decreased expression (2):
TLR4 NOS3
